Organism: Homo sapiens
Source: Enrichr library LINCS L1000 Chem Pert
Set type: genes differentially expressed after treatment with a drug or compound
Resource: https://clue.io/

Up-regulated or higher (48):
ASS1, CAPN1, CCNG1, CDH1, CYFIP2, DDB2, EEF1A2, FBLN1, GDF15, GOLGA8A, GOLGA8B, GPNMB, GULP1, GUSBP11, HNRNPA1, IFITM1, IGL, IGLL3P, KRT15, KRT19, LCN2, LGALS3BP, MAGEA3, MTUS1, MUC1,
MYO5C, NEAT1, NEFL, NFIL3, NMU, OGT, OLFM4, P4HTM, PIK3C2B, PSAT1, SCGB1A1, SCNN1A, SLC6A8, STEAP3, SYBU, TCTA, TGFBR3, TP53, TRIM22, TSC22D3, VAMP1, XIST, ZMAT3

Down-regulated or lower (84):
- RIN2 (Ras and Rab interactor 2)
- POSTN (periostin)
- MYO10 (myosin X)
- PLAUR (plasminogen activator, urokinase receptor)
- SATB1 (SATB homeobox 1)
- ADAM28 (ADAM metallopeptidase domain 28)
- CLEC2B (C-type lectin domain family 2 member B)
- DUSP5 (dual specificity phosphatase 5)
- LOXL2 (lysyl oxidase like 2)
- SNAI2 (snail family transcriptional repressor 2)
- PLEK2 (pleckstrin 2)
- DDX3Y (DEAD-box helicase 3 Y-linked)
- MMD (monocyte to macrophage differentiation associated)
- DSP (desmoplakin)
- DUSP6 (dual specificity phosphatase 6)
- UBL5 (ubiquitin like 5)
- AXL (AXL receptor tyrosine kinase)
- CD300A (CD300a molecule)
- CSRP2 (cysteine and glycine rich protein 2)
- IL1B (interleukin 1 beta)
- CA12 (carbonic anhydrase 12)
- FOSL1 (FOS like 1, AP-1 transcription factor subunit)
- NET1 (neuroepithelial cell transforming 1)
- THBD (thrombomodulin)
- SDC4 (syndecan 4)
- UAP1 (UDP-N-acetylglucosamine pyrophosphorylase 1)
- KCNJ15 (potassium inwardly rectifying channel subfamily J member 15)
- HRH1 (histamine receptor H1)
- EFNB2 (ephrin B2)
- SLC2A5 (solute carrier family 2 member 5)
- SLC20A1 (solute carrier family 20 member 1)
- PCK1 (phosphoenolpyruvate carboxykinase 1)
- SRGN (serglycin)
- AMIGO2 (adhesion molecule with Ig like domain 2)
- F3 (coagulation factor III, tissue factor)
- ECI2 (enoyl-CoA delta isomerase 2)
- DKK1 (dickkopf Wnt signaling pathway inhibitor 1)
- MAP4K4 (mitogen-activated protein kinase kinase kinase kinase 4)
- HAS2 (hyaluronan synthase 2)
- MAP7 (microtubule associated protein 7)
- AOX1 (aldehyde oxidase 1)
- TMEM158 (transmembrane protein 158)
- SDC2 (syndecan 2)
- MAFF (MAF bZIP transcription factor F)
- RAC2 (Rac family small GTPase 2)
- NT5E (5'-nucleotidase ecto)
- EGR1 (early growth response 1)
- HMGA2 (high mobility group AT-hook 2)
- FEZ2 (fasciculation and elongation protein zeta 2)
- IGFBP3 (insulin like growth factor binding protein 3)
- NRP1 (neuropilin 1)
- GSTO1 (glutathione S-transferase omega 1)
- HBEGF (heparin binding EGF like growth factor)
- PHLDA1 (pleckstrin homology like domain family A member 1)
- LCP1 (lymphocyte cytosolic protein 1)
- SERPINE1 (serpin family E member 1)
- TF (transferrin)
- CAMK2N1 (calcium/calmodulin dependent protein kinase II inhibitor 1)
- PTX3 (pentraxin 3)
- FOLR1 (folate receptor alpha)
- CAVIN1 (caveolae associated protein 1)
- DPYSL2 (dihydropyrimidinase like 2)
- COL13A1 (collagen type XIII alpha 1 chain)
- CLIC1 (CLIC family member 1)
- TGFBI (transforming growth factor beta induced)
- HPCAL1 (hippocalcin like 1)
- POPDC3 (popeye domain cAMP effector 3)
- RPS4Y1 (ribosomal protein S4 Y-linked 1)
- PLOD2 (procollagen-lysine,2-oxoglutarate 5-dioxygenase 2)
- LPXN (leupaxin)
- ADAMTS5 (ADAM metallopeptidase with thrombospondin type 1 motif 5)
- EVI2A (ecotropic viral integration site 2A)
- IER3 (immediate early response 3)
- IGFBP1 (insulin like growth factor binding protein 1)
- GMFG (glia maturation factor gamma)
- ALOX5AP (arachidonate 5-lipoxygenase activating protein)
- GLRX (glutaredoxin)
- GPX3 (glutathione peroxidase 3)
- SOX9 (SRY-box transcription factor 9)
- EMP1 (epithelial membrane protein 1)
- HP (haptoglobin)
- BASP1 (brain abundant membrane attached signal protein 1)
- ALDH1A2 (aldehyde dehydrogenase 1 family member A2)
- GLIPR1 (GLI pathogenesis related 1)

Gene set: LJP005 MCF10A 24H-LDN-193189-1.11
